Set: CRCGN015_MCF10A.WT.HP_24H:D16
Species: Homo sapiens
Database: Harmonizome dataset Carcinogenome Chemical Perturbation Carcinogenicity Signatures
Description: n-butyl chloride 102.99 um perturbation at 24 h in MCF10A.WT.HP (Carcinogenome)
Set type: small molecule perturbation
Association: gene-small molecule perturbation associations by differential expression of gene following small molecule perturbation
Measurement: gene expression by L1000 assay

Increased expression (12):
AGR2, KCTD5, CCDC92, KLHL21, OXSR1, GATA3, CCL2, DDX10, SAP30BP, TIAM1, KIZ, IGFBP6

Decreased expression (19):
- DNAJA3 (DnaJ heat shock protein family (Hsp40) member A3)
- SCYL3 (SCY1 like pseudokinase 3)
- CYCS (cytochrome c, somatic)
- NUP93 (nucleoporin 93)
- MRPS16 (mitochondrial ribosomal protein S16)
- PUF60 (poly(U) binding splicing factor 60)
- CIAPIN1 (cytokine induced apoptosis inhibitor 1)
- P4HA1 (prolyl 4-hydroxylase subunit alpha 1)
- COG2 (component of oligomeric golgi complex 2)
- FBXO21 (F-box protein 21)
- MSMO1 (methylsterol monooxygenase 1)
- PAM16 (presequence translocase associated motor 16)
- G3BP1 (G3BP stress granule assembly factor 1)
- FARP2 (FERM, ARH/RhoGEF and pleckstrin domain protein 2)
- RPAIN (RPA interacting protein)
- SPON1 (spondin 1)
- FGF9 (fibroblast growth factor 9)
- SCRIB (scribble planar cell polarity protein)
- ZNF7 (zinc finger protein 7)
